# hMPV_6Hour_18234263_GSE8961

Organism: Homo sapiens
Source: Harmonizome dataset GEO Signatures of Differentially Expressed Genes for Viral Infections
Set type: virus perturbation
Association: gene-virus associations by differential expression of gene following viral infection
Measurement: gene expression by microarray

Increased expression (300):
SLC25A33, RABEPK, ZNF655, GFPT2, ITSN2, CA4, USP30-AS1, RCL1, CCDC73, NOPCHAP1, USHBP1, SRXN1, RPL37, SYT1, FZD8, NR0B1, CERS6, RAB2B, FOXF2, RAB5IF, CHMP4A, POP5, LOC100131564, ADSL, SPTBN1,
PFDN2, ZNF664, ALDH6A1, HOXA5, NDUFAF1, RRAGC, TMED10, PPIC, LOC285628, MLKL, OR7E38P, SAV1, IRS2, THG1L, RNMT, DUSP4, CFDP1, DAP3, STARD5, OR7E156P, PGM2L1, LYN, COA8, SBF2-AS1, GTF2E2,
AADAC, MS4A14, TMEM174, LDLRAD3, NGRN, E2F6, SELENOF, TRADD, UTP14A, MAN2A1, STRADB, MRPL40, PTPRM, GCH1, CCDC126, STAB2, TMEM170A, NEXN, NR4A2, SP110, EIF3D, LOC401317, COMMD7, CA14, LRRC63,
NDUFAF2, LYRM1, OCIAD2, NME1, FRMPD3, RHOBTB3, DNAJB9, RPIA, LMAN2L, KIAA1958, TFPI, MAGT1, ARF6, MSTO1, MMD, EREG, SSR3, DSC2, ETFRF1, COL5A2, NAV3, KIF9, NAV1, RETREG2, RC3H1,
HPS5, RWDD2A, BEX2, LOC646762, TLNRD1, LOC389765, ZMAT3, FEM1C, TIPARP, LRP8, PSMF1, IMPDH2, GNPDA1, UTP20, HSP90B1, USP44, SCRN1, CCPG1, HEATR1, CEP104, GPC5, SLC33A1, CDIPT, CATSPER3, SLC35D4,
FLJ32955, HEATR5B, MDH2, TPMT, RGS20, FOXO1, SEL1L, GLRX, HOXA10, BNC2, POGLUT1, USP28, SLC25A27, FBXO16, MIR770, CYP46A1, MIR22HG, PGAP4, PMP22, PAPPA, RASSF10, MLH1, CSDE1, LOC728613, HSPE1,
NXPE1, GCLM, GNE, PLD6, RNF149, CSGALNACT2, SEL1L3, EIF1, SELENOK, TRIM38, STAMBP, HIKESHI, C8ORF60, SPCS2, IRF9, PCSK2, TMEM41B, MRPL36, PHC1, USP24, PDSS2, NAALAD2, HABP4, RBPMS2, MRPS28,
NICN1, RPL10, HMGN4, KRTCAP2, CYSTM1, TM2D1, MTMR9, RHBDD1, CNOT2, DUSP5, TPM1, NTPCR, DDX5, NDUFA8, TNPO1, ZNF561, RPP14, TTC19, PRDX6, MSX1, SLC38A6, EPB41L4B, SLC25A37, UBFD1, SNHG32,
BTG1, MAP4K4, PNPT1, ST7, TXNDC15, LARS1, SRPX, SYNJ2, SSR1, UCN2, WWC3, MAMLD1, NXT1, CNOT9, IL4R, CDC26, ZNF337, FZD3, SMG8, CHN1, SEC61G, KCNH6, STC1, ZEB2, CDC14B,
SACS, CARNS1, YES1, SLC20A1, PPTC7, AKIP1, ZC3HAV1, TMEM38B, GML, ZBTB8B, EXT2, AVEN, SYCP3, SEC61B, CSH1, FEM1B, LOC100653005, CCNI, SUMF1, TRIP4, USP53, TMEM33, PDP1, SPATA9, VOPP1,
FOXD1, YIPF6, PPT1, NIPSNAP3A, C14orf119, TIMMDC1, RTN4RL1, LSG1, CLIP1, FTH1, GNG7, LINC00661, COQ6, TXNL4A, OSTM1, AHCY, IFIT3, UBE2D4, HSPA9, FMO4, SLC31A2, ATP6V1G1, CLDN1, SNX6, RRAGD,
IRF2BPL, ANKRD10, FAM114A1, C5orf46, CYFIP2, GFPT1, SPIRE1, EPRS1, SLC25A45, JTB, PEA15, UBE2F, SIPA1L2, CTSB, ZMAT2, SELENOS, SLC9B1, RTN4, SLC7A11, ODC1, TNFRSF10A, CLGN, LOC441528, NUCB2, DNAJB11

Decreased expression (300):
LOC100506498, CEBPB, TM4SF20, GON4L, MXD3, MTF1, DRG1, HNRNPA1, H2AC13, HPGD, KATNBL1, CCDC117, FEN1, POPDC1-AS1, LINC00242, SNW1, GZF1, CDKN2C, INO80C, DENND11, GEN1, SYNPO, TGM5, CDK5R2, ZW10,
SUV39H1, PPCDC, LMO4, ZNF266, COQ7, AMMECR1L, HPS4, TBX18, INO80, PRICKLE2, RASSF2, WDR37, RAD1, SLC46A1, RECQL5, USP13, SRMS, MBNL2, BORA, EHF, SSBP4, ZNF419, RPA2, LOC389834, GAS2L3,
SPATA16, LINC01560, H2AZ2, RPA1, KIF13A, S1PR5, MAP3K4, ZNF300, EIF4A3, FBL, DCAF5, LOC648691, TRAK2, BICC1, AXIN2, COX6C, AURKA, SYNE2, LOC100506100, RNFT2, ZNF502, RGL1, GOLGA8A, BDKRB2, BCL6,
SNHG1, CCL2, KCNK3, TMBIM4, AJUBA, TUFT1, NQO1, EBP, TRIM68, DBT, FDFT1, TMTC1, UBR7, RNF135, PELP1, HPN, MRM2, RNF146, PDLIM1, SNHG6, SURF6, S100A4, LOC389199, ANXA13, TIPE1,
NPL, SLC1A4, HSPBAP1, ZNF512, CNOT1, EARS2, ELF3, ZNF473, APOH, CFHR1, MIR1-1HG, GGA1, UTP23, LOC100288911, MTHFR, CD109, BAAT, KIF3C, NDRG2, METTL13, PEX11B, ARHGAP18, ARHGEF25, QKI, PRXL2A,
ALPL, NRM, ZNF416, IL20, ZNF665, QNG1, MTMR11, PLD5, IER5, MSMO1, MTUS1, PNMA3, WIPF2, CTNNBL1, RIPK4, HCFC2, CEP135, NFATC2IP, SLC12A2, SNRNP40, MAX, CRADD, MMP7, CENPH, CYB5R2,
DCAF7, SORD, EFNA1, TM4SF4, GADD45B, YLPM1, PSMC5, CCNC, ZCCHC4, POLK, IFI27L2, ABHD5, BACE1, BRI3BP, LPIN1, PCM1, ZKSCAN5, POLE4, PRUNE1, PDE4B, SAMD10, SCARNA15, LOC391020, RASSF5, AHCYL1,
ELP2, ZNF559, CDK5RAP1, MLC1, CHEK1, TNFRSF10C, SRGAP1, OLFML3, TMEM139, GPX2, DCDC2, ATRN, LGALSL, PLAAT3, APOLD1, ROCK1, HIPK1, MYO5C, BTNL9, UGT1A6, PSRC1, ERCC6L, FXYD6, LTBP2, SPTB,
DBI, FN1, SIAH1, RNF19A, TCF7L2, APP, ZNF248, FBLL1, YTHDF1, TFEB, CEP44, PDE4D, LETMD1, TET1, GPR78, MMP24, KIFBP, HOXB6, PIM1, RNF114, TIA1, POLE2, NDE1, CDC42BPG, PPP1R13B,
PRDX1, ABCC6, EIF4E3, SPEG, TTTY1, ARMC7, CSTF1, HACE1, UBE3B, URGCP, ANKMY1, NFAM1, KCNK5, SGCD, IFT57, CROCCP3, TUBA3D, MECP2, STMN3, KAT7, SLC25A13, RAB15, ATP8B3, FGB, MYH10,
THRB, CHAF1B, YY1, RBM3, MREG, ZC3H18, CKAP2, HACD3, SH3BP2, IRF1, LOC100132884, ZC3H10, PI4K2B, SDHA, ADAMTS8, TTC7A, C19orf25, PRICKLE1, AP3M1, LILRA5, B3GNT7, LARGE2, HEXIM1, HOXB7, FLJ30064,
AIF1L, LY86, ATP5PD, ENC1, CENPO, CPPED1, N4BP1, TBC1D27P, ETS2, PARP2, LANCL1, CEP152, NFYA, POLG2, CSPG5, LARP4B, BCOR, CDC27, HAS3, ATG16L1, LINC00526, RANBP17, PARN, ZCCHC17, MUC1

Study: GSE8961
Link: http://www.ncbi.nlm.nih.gov/geo/query/acc.cgi?acc=GSE8961
